Gene set: CLEC12B
Species: Homo sapiens
Database: Harmonizome dataset LINCS L1000 CMAP CRISPR Knockout Consensus Signatures
Description: C-type lectin domain family 12 member B (NCBI Entrez Gene Database, 387837)
Link: https://ncbi.nlm.nih.gov/gene/387837
Set type: gene perturbation
Association: gene-gene associations by differential expression of gene A following perturbation of gene B
Measurement: gene expression by L1000 assay

Increased expression (248):
DNAJA3, IFI27, CXCL10, XIC, ADIRF, SERPINA1, IFI44, IFI44L, NEAT1, SERPINB2, SAT1, GNG11, CFB, PDGFC, FN1, MAGEA3, HSPA6, S100A2, RIN2, MT1G, HS2ST1, MT1E, KRT17, CAV1, KRT14,
HSPA1A, S100A8, TACSTD2, TNFRSF10B, GLRX, COPS7A, SMURF2, ISG15, ALOX5, MT1F, MT1M, LAMC2, CHIC2, LPAR6, FGF13, RNASE1, CTBS, TGFBI, KRT5, ATP6V1C1, HSPB1, SNAI2, ABHD3, S100P, IFI6,
ANXA1, H2AC6, ARHGAP29, TFPI, ERGIC2, PEG10, KRT7, TSPAN13, G0S2, CXCL11, SNX10, MIR22HG, MT1X, CSRP3, TM4SF1, RGS2, TNFAIP2, RNF167, CDKN1A, KMO, CLEC2B, DSG2, S100A9, DRC9, MAF,
PLAAT4, SLC15A2, H2BC12, ZFP36L1, SERPINE2, SLC30A1, NIBAN1, H2BC5, PLIN2, MT1H, SGCE, F13A1, JCHAIN, CPB1, ATF3, TIPARP, TPSAB1, MYO1C, NUDT9, LIMS1, SOX9, SNAP23, RAB9A, GOLT1B, PHLDA1,
SLC39A8, PFN2, IFIT2, SDCBP, GLRX2, FKBP11, GPRC5A, ACBD3, MMD, KRAS, AMIGO2, DUSP6, NGRN, REEP5, CEBPB, PICALM, TTC17, CNN3, EGFL6, VTCN1, KLF2, FCER1G, C1QB, GZMA, EVI2A,
LEF1, BMI1, STAM, CCNA2, CCN3, IFIT1, CD163, STAB1, ZNHIT6, C5orf15, LAMC1, BIRC3, CD36, RSAD2, KYNU, IDO1, FEZ2, BTN3A3, PKN2, CYP4B1, HSPH1, SGK1, NCF2, IFIT3, KRT18,
ABCG1, TJP2, RGL1, APOBEC3G, ZFAND6, DDA1, STK26, CCL20, NOTCH2, CCL2, GTF2B, LY96, APOD, PDLIM4, CD59, PARP12, FCGR3B, ISG20, MT1HL1, TIMP1, OFD1, FABP4, MRPL13, MAP4K4, PTK2B,
PLS3, IFI16, ARAP2, MS4A4A, ANXA5, CHN1, PTK2, APOBEC3B, S100A11, IL1RN, TMED5, SERPINE1, ACSL3, STXBP2, ELF1, ABI1, TSC22D1, TFPI2, ARMCX3, CASP8, ARHGDIB, NPC1, ITPR3, SECTM1, H1-2,
GNG5, RABGGTB, SLC19A2, LTF, BST2, YTHDF1, GEM, AQP1, TSPYL2, CLEC7A, MICB, ICAM2, CX3CR1, SCN3A, NPL, PLEKHA5, BASP1, KRT23, HAUS3, MICAL2, UPP1, TNS3, PRPS2, IL1B, RPA3,
GNLY, CTSC, BTN2A2, BTN3A2, EMP3, MLLT11, IFI30, SLC35F2, TGIF1, ITGA6, SCGB1D2, ERG, DDIT3, PRRC2C, MET, ACOT9, BDH2, TMEM106B, OGT, FTH1, REXO2, CCNG2, MT2A

Decreased expression (249):
RPS4Y1 CEACAM5 TFF1 EIF1AY STMN2 KDM5D FIS1 BIRC5 NT5DC2 EEF1A2 ADO LGALS4 CEMIP CXCL12 BMP7 COQ8A MUC4 PAFAH1B3 IMPA2 MYBL2 AOC1 BMP4 ACAT2 NTS BHLHE41
RPS6KA1 SOX11 IFRD2 POLR2I ETFB LIG1 LRRN3 MUC2 HIP1 SLC4A4 TFF3 DUOX2 NPIPB3 COG7 CHGB LMNB2 DDR2 DDX3Y CREB3L1 MKI67 TRIM28 WDR7 IRX5 E2F2 PPP2R3A
ATP10B BPIFA1 DLGAP5 APLP1 CA12 MAP2K6 MAB21L2 CLCA1 TACC1 KRT20 NFASC TRIP13 IDH2 IMPDH2 CLIP3 EPS8L3 TLCD3A SULF1 FAM30A AKR1B10 ASCL1 RIMBP2 NEFM AUTS2 CDC20
SORBS3 CTSZ MATN2 CLIP2 MEN1 STUB1 INSM1 RUVBL1 RRM1 UCHL1 ENPP2 RETREG1 TUBB3 AURKB HNRNPAB TPM2 DZIP1 EPRS1 SNRPA CLTB NCAPD2 SERPINB3 TESC PCYOX1 GPA33
APEH PSMC3 PAK4 ATP5F1A LDLR ICMT ACTA2 MEG3 SERPINB4 USH1C CLCA4 PRMT1 NCAM1 L1CAM GUSBP3 POLD1 ASF1B DAG1 ILK MYH7B CHI3L1 RAB11FIP1 GINS2 ACAA2 EGR2
KIF20A DHCR24 TPX2 MAPT BCL11A SYT1 CA9 SLC1A5 MFAP5 MEOX2 PRKDC TNNT1 FLOT2 PUF60 HSPB7 CCKBR FBL NDRG4 IGFBP2 ALDOA ADGRL1 HSPA2 KDELR1 CLEC11A ATP8B1
MUC5B TMEM160 TOP2A ACTG2 CAPNS1 HAS2 SNRNP25 USP7 UBE2S SV2A NCAPG2 KIF1B TNNC1 ACOT7 ST14 ELAVL1 LOXL1 NOX1 NQO1 CCDC81 CENPF NFATC1 FABP7 RTN1 AP2S1
RUVBL2 SEC61A1 CRYBG3 TMEM255A CAMK2B LPCAT1 CALCA MMP3 SEMA3B FABP6 CAND2 CCDC28B FHL1 PPM1G CAMTA1 GNB5 DOP1B SAE1 DACH1 MMP12 STON1 CALML3 VPS51 PCNT EIF4EBP1
GAS1 MAB21L1 PCNA NES PEBP1 MCF2L CSTPP1 H2AX TALDO1 GPI ELANE TUBB4B TRIM16 NELL2 MRPL23 CHRNA3 CASP10 IL16 SFTPB GSN ATP5F1D FUT2 OLFM1 CIAO3 ACTC1
HOXC6 TCAF1 MAP2K2 MYH2 INA LEFTY1 NQO2 TWF2 COXFA4L2 STX1A MBOAT7 BEX1 NOVA1 CDH17 EIF3K FBN1 SPINK4 MAP1A ZFP36L2 ALDH3A1 CALB1 PIMREG RAD51 BAX
